Organism: Homo sapiens
Source: Enrichr library L1000 Kinase and GPCR Perturbations
Set type: genes differentially expressed after knockdown, knockout, mutation or overexpression of the named gene
Resource: https://clue.io/

Up-regulated or higher (300):
ACTG1, ACTMAP, ACVRL1, ADAMTSL4, ADARB1, ADH1A, ADISSP, ADK, AFF4, AGPAT3, AKAP9, ALKBH4, ALX4, ANKMY1, AP5Z1, ARF1, ARFGAP1, ARHGAP1, ARHGAP33, ARID1A, ARK2N, ART1, ASF1A, ATF7, ATG9A,
BAX, BET1L, BLK, BORA, BRME1, BTBD7, BTF3, C1orf50, CCDC186, CCRL2, CCZ1, CD2AP, CD52, CD6, CDC27, CDC34, CDC40, CDK6, CEP164, CGGBP1, CLIC4, CLTCL1, CMKLR2, CNNM1, COPA,
COX10, CRCP, CREG1, CRISPLD2, CSNK1G2, CST8, CSTA, CWC25, DAG1, DCAF4, DCLK2, DDX1, DDX19A, DEF6, DENND6B, DFFB, DGCR6L, DHX9, DIPK2B, DKFZP434A062, DMTF1, DNAAF1, DNAH2, DNAH9, DNM2,
DOCK6, EDN2, EIF2AK1, EIF2B4, EIF3J, ENTPD5, EVPL, EWSR1, FAP, FBXL8, FCGR1A, FDFT1, FHIP2B, FLJ21369, FOSB, FRG1, FUT7, G6PC2, GABRG2, GBX2, GDNF, GLP2R, GNB5, GNGT1, GPR12,
GPR68, GREB1L, GRIN2A, GRTP1, GTF2H4, GTF3C4, GVINP1, H2AC18, HDLBP, HERC6, HES1, HIC2, HLA-DMA, HLA-DRB4, HNF4A, HNRNPK, HNRNPUL1, HOXD9, HS6ST1, IER5, IKZF4, IL18BP, IL5RA, INSL5, IRAK4,
IREB2, ITFG2, ITGA9, ITGB1, KCNA2, KCNIP2, KIAA0408, KIAA0509, KIR2DL2, KIR2DS5, KISS1, KLF17P1, KRT38, LEFTY2, LIAS, LMTK2, LOC100129361, LOC100130741, LOC100131532, LOC100287590, LOC220077, LZTS1, MANBA, MAP2K2, MAP2K7,
MAP3K13, MAP3K4, MAP4, MAPRE3, MED8, METTL25B, MOS, MRM2, MRPS14, MSH3, MTMR12, MYEF2, MYL5, MYL7, MZF1, NCLN, NET1, NEURL1, NFYC, NOS3, NR2C2, NRIP2, NSL1, NT5DC2, NUDT7,
NXPH4, OGFOD1, OSBPL7, OXCT1, P2RX3, PDAP1, PDCD1, PDPR, PDS5A, PECAM1, PEX1, PGAM2, PGLYRP1, PGP, PIP4K2B, PKD1P1, PKNOX2, PLCH2, PLEKHJ1, PLPBP, PMS2P2, PMS2P3, PMS2P5, PNRC1, POLR2E,
POLRMT, POTEKP, PPARA, PPDPF, PPIAL4A, PRDM12, PRSS23, PSD4, PTPN21, PTPRS, PVT1, R3HDM4, RAB17, RAB30, RASA3, RBBP9, RELA, RFC2, RIN3, RLBP1, RNASET2, RNF185, ROCK2, RPL27, RPL35A,
RPLP0, RPS24, RPS2P45, RPS3A, RRAS, RRP12, RUNX1-IT1, SBNO2, SFSWAP, SH2D3A, SIGMAR1, SIK3, SKAP2, SLC12A4, SLC18A2, SLC1A4, SLC39A9, SLC3A2, SLC8B1, SNAI1, SPATA1, SPI1, SPTLC2, TACR1, TAS2R9,
TBX5, TCP10L, TECR, TGFB3, THBS2, TLE5, TMEM185B, TNFRSF13B, TNFRSF1B, TNK2, TNXB, TOR3A, TP53, TPCN1, TRGV5, TRIM26, TRIM3, TRIO, TUBA3C, TUBBP5, TUBGCP2, UBAP2L, UBE2G2, UBFD1, UBP1,
UBXN6, UFD1, USP9X, VAC14, WIZ, WNT6, WWC1, XAB2, XYLT2, ZBTB22, ZC3H14, ZDHHC3, ZEB1, ZFTRAF1, ZFX, ZFYVE9, ZMAT5, ZNF335, ZNF446, ZNF512B, ZNF669, ZNF79, ZNF839, ZSCAN12, ZYX

Down-regulated or lower (300):
ABCA4, ABCG5, ABT1, ACAT1, ACVR1B, ACVR2B, ADGRG6, ADH6, AMOT, ANKEF1, ANKRD26, ARHGEF6, ARL1, ARNT, ASIC3, ATG13, ATG5, ATP12A, AVPR1A, AZU1, B3GNT2, B4GALT5, BBS10, BCAR3, BCL9,
BEGAIN, BRD3OS, C10orf88, C14ORF56, C6orf47, CACNA1H, CAD, CALM1, CAMK2B, CAPN6, CASR, CATSPERG, CCDC25, CCIN, CCNT2, CCR8, CD33, CDH13, CERS4, CFAP70, CHRNB3, CHST11, CKS1B, CLDN14, CLEC1A,
CLTC, CMA1, COMMD4, COPG2IT1, CRHR1, CRYZ, CSRP1, CTLA4, CYP7B1, DGAT1, DGKG, DHX29, DICER1, DNAJB14, DNAJC8, DPH2, DRICH1, DVL3, EHHADH, EMILIN2, ERC2-IT1, ERCC6L, EXO5, EXTL1, FABP2,
FBXO22, FBXO5, FNTA, FOLR2, FYB1, GALNT6, GALT, GCHFR, GCKR, GEMIN7, GIPR, GJA9, GLRX, GLUD2, GNAT3, GNS, GPR137B, GPR161, GPR173, GRPEL1, GTF2A2, GTF2H1, HACD3, HCN2, HMGB1,
HNF4G, HOXD13, HSD17B14, HSPA4, HTN3, HTR1D, HTR1F, ICMT, IFNA10, IGF2BP3, IL17A, IL3, INE1, IVD, JAK2, JAK3, JPH2, KBTBD4, KDM4A, KIF23, KLHL25, KREMEN2, KRT37, LIM2, LIPG,
LOC100131510, LOC100294145, LOC100507284, LOC282997, LOC400084, LOC441601, LRP1B, LRRFIP2, LRRN2, LTA, LTBP2, LTC4S, LYN, LZTS3, MAGEC2, MAGEC3, MAPK1IP1L, MAS1, MASP1, MATN3, MC2R, MCF2L, MECOM, MEN1, MGAT3,
MIA2, MIER2, MIS12, MORF4L1, MPI, MROH7, MT1M, MUC8, MXRA8, MYCN, MYH15, N4BP2L1, NBR1, NEK4, NHERF4, NKX2-5, NOL9, NPBWR2, NRDE2, NRIP3, NRP2, NT5DC3, NTN1, NTN3, NUP88,
ODAD2, OPRL1, PAOX, PARP4, PAX8, PBXIP1, PCBP2, PCCB, PCDHA6, PCMT1, PCNX1, PDK2, PDLIM4, PEX3, PGAP4, PHEX, PIKFYVE, PIWIL1, PJA1, PJA2, PLD1, PLOD2, PLS1, POLR1HASP, POLR2I,
PPAN, PPARG, PPIL2, PPP2CB, PRLR, PRM1, PRM2, PRX, PRY, PSMD14, PTGDR, PTGER1, PTGER3, PXN, RAB40AL, RABL6, RAD50, RANBP6, RBBP7, RBMY2FP, RFPL2, RGN, RMDN3, RMI1, RND3,
ROM1, RPS27, RUFY3, RXYLT1, S1PR2, SAP30, SAXO6, SDHB, SEC22B, SECISBP2, SENP3, SERPINE1, SHH, SIRT4, SLC13A2, SLC16A10, SLC17A7, SLC25A10, SLC3A1, SLC49A3, SLC9A6, SLCO1A2, SLCO3A1, SMARCD1, SMCHD1,
SMG6, SMTN, SMUG1, SNTG2, SNX4, SPACA1, SPHK1, STAMBP, STARD8, STAT5A, STX3, SUPT20H, SYNGR4, SYT17, TACR3, TAS2R7, TASOR2, TBC1D29P, TBX1, TCN2, TFAP2B, THRB, THUMPD2, TMED1, TMEM151B,
TMEM158, TMEM53, TNN, TNR, TP53AIP1, TRAM2, TRIM15, TRPC2, TTLL4, TUBB1, TUBG2, UBE2A, UBE2G1, UBN1, UNKL, USP8, VPS33B, XPA, ZBTB39, ZFC3H1, ZHX3, ZIC4, ZNF318, ZNF35, ZNF609

Gene list: GPRC5B knockdown 96h HCC515
